Gene list: CPC006 VCAP 6H-nsc 95397-10.0
Species: Homo sapiens
Database: Enrichr library LINCS L1000 Chem Pert
Set type: genes differentially expressed after treatment with a drug or compound
Resource: https://clue.io/

Up-regulated or higher (49):
DOCK6 BRWD1 PKIG CDHR1 SYNGR3 MELK DUT AMDHD2 PRB1 IPO9 CHRM3 CFH HNRNPA3 JPT2 CLEC16A GNG11 CLOCK ABCA1 CCDC144A CASP10 ERAP1 MNAT1 HSPH1 HBB PKP3
CLN3 ATP2B1 MYLK NSUN6 CDC45 C5 PTK2B LSM14A PROM1 CEP97 CEP72 ERLIN1 XK DNAH3 NPRL3 IFI44L B9D2 TRMT5 ARID5B DNAH17 MAP3K7 OLFML2B ABI2 HEG1

Down-regulated or lower (46):
ACOX1, ACSL3, ADAM23, AGAP2, AGL, AREG, ARL1, ATP2C2, ATP6V0A1, BCKDHB, BNIP3L, CBLB, CCDC30, CCN2, CD3E, CELF2, CLINT1, COPB2, COPS7B, DYRK2, FAM149B1, FZD7, GAL, GM2A, GNA11,
H4C4, HCN2, HDGFL3, HLA-DMA, HNRNPL, HS3ST1, KCNB2, KIAA0509, LINC01565, LPGAT1, MLLT11, MVB12B, NPR1, P4HA2, REEP5, RFX5, SESN1, SMNDC1, TRAM2, TSPAN6, XPO7
